Organism: Homo sapiens
Source: Enrichr library Aging Perturbations from GEO
Set type: genes differentially expressed between older and younger samples
Resource: http://www.ncbi.nlm.nih.gov/geo/

Up-regulated or higher (343):
ANXA13, BEX1, NTNG2, NCAN, PRDM12, ADGRL3, DUSP26, GRIA2, INA, TMEM145, REEP2, CDH4, CACNG7, GLI1, HSD17B6, RFPL1S, AFF2, SYT4, BSN, MARCHF11, HSD17B2, CCBE1, NEURL1, HS3ST4, SMCO3,
ELMOD1, MAST1, FBLL1, SALL4, ISLR2, RIPPLY3, RCAN2, EDN3, PRAME, GLIS1, ZIC3, NTF4, ZNF503-AS1, NELL1, CPNE9, SH3GL2, FOXF2, CTCFL, HMGA2, CPT1C, RASL11B, LOC440040, CALB1, CT45A1, SLN,
NPTX1, C2CD4C, SCGN, OTP, FOXN4, LOC100287221, SNTG2, ENTHD1, ABCG4, POU4F2, TUNAR, CPLX3, MAGEA11, OPCML, SOHLH1, ACTN2, MNX1, ATP4A, TMSB15A, SST, UNC13A, GAD1, SALL1, SAA1, NSG2,
CELF3, TOX3, STMN4, NLGN3, GRIN3A, SLC17A6, LRP1B, NPPC, LRFN2, RPRM, DLGAP1, SPESP1, CDH22, GNG4, ARHGAP36, IRX4, PHACTR3, GAP43, OLIG1, PLCXD3, PIANP, SELENOV, DDX43, CDH2, PLPPR1,
CAMKV, RALYL, CBLN2, ADAMTS16, DACH2, CSN1S1, DRAXIN, NXPH1, CUX2, DSCR4, TUBB2B, SOX8, IZUMO1, GREM1, PCDHB2, PHF21B, CA14, SOX3, NKAIN1, MLLT11, MAGEA9, CPNE4, CRYBA2, PRAMEF8, ABCA17P,
EPHA5, LOC283454, ATOH8, DLX1, SNAP25, SAA2, FNDC1, GATA5, PICSAR, SVOP, KIAA1210, CCKBR, MARCHF4, ZDHHC11, CBLN1, FOXG1, SMPX, GRIA3, ELAVL3, EDN1, SCG3, KLK8, CTNND2, NEUROD2, MYT1,
CRH, GAGE7, WNT3A, BMP7, PDZRN4, RGS20, KRT19, MIR124-2HG, ACTA2, CHST8, KCNC1, FAM120A2P, ASXL3, MPPED1, C5orf46, NPY, LHFPL4, FLJ30901, FOXA2, ATCAY, SORCS1, SOX11, PRAMEF1, DSCR8, HRC,
PLPPR3, DKK1, APCDD1L, SYCE1, SHOX2, RPS4Y1, NOL4, PTPRT, SSX4B, SIRAL2, WNT16, TRIM43, LAIR2, ST6GALNAC5, CXXC4, VSTM2L, SYT3, RPS4Y2, MGARP, TOX, CACNG2, PNOC, ISL1, DLL3, SSX1,
STXBP5L, ERV9-1, ST8SIA6-AS1, RAB3C, PNLDC1, JPH3, LRRC55, FZD10, NEFM, KREMEN2, CACNG8, GRM8, MAGEA8, FBXL16, ADGRB3, GLT1D1, OCA2, KIRREL2, TRIM49, LINC00165, ST8SIA3, ALKAL2, CNTN2, ADCY8, CKMT1A,
KCNA7, ZFP42, MGAT5B, PLIN1, GLRA2, SULT1B1, KCNQ2, ZIC1, FRZB, IGFL2, THBS2, MEX3A, CEMIP, PCP4, F12, TLCD3B, TTC29, PRRT2, PCDH9, CNGA3, SPANXD, SLC32A1, TMEM35A, HOXB9, LOC645321,
LMO1, SLC7A14, TNNI3, ZNF473CR, NRCAM, HMX1, HOTTIP, SOST, ERC2, TCAM1P, WNT4, PITX2, FOXF1, CA10, CT45A5, PDGFRA, SCUBE3, FAM181B, SCG2, TTYH1, LOC286382, RAX, PCDH8, TNNT1, TRIM53AP,
MYCN, UBE2QL1, CRMP1, DCX, SRD5A2, SPANXA1, CILP, ATP8B3, MNX1-AS1, EPHA5-AS1, DNER, MLC1, SIX6, COL10A1, CRABP1, LRATD1, NEFH, SMR3B, SHD, BMPER, AMER3, DPYSL5, LOC100129447, DACH1, PTCHD1,
CTNNA2, ALPK2, MIR124-1HG, WT1, KCNK2, SLC8A2, SLC30A3, RSPO2, LINC00261, LOC284244, GDAP1L1, IGF2BP1, KIF25-AS1, CIDEA, ADRA2C, ZNF280A, ICAM5, SRD5A3-AS1, VAT1L, MDK, C3, HOXB13, NRXN1, CDH10, CNTN6,
KCNJ3, IL1RAPL1, SEZ6L, NANOS3, GJB2, NMNAT2, LINGO2, EPYC, KIF5C, RBFOX3, PCSK1, ANO4, APC2, CRYGC, TMEFF2, CHGB, STMN2, ONECUT2

Down-regulated or lower (257):
ACAN, ACSBG1, ADGRF1, ADRB2, AGMO, AGR3, ALX1, AMPH, ANGPTL6, ANGPTL7, ANKRD18B, APOD, AQP6, ARC, ASPG, ASTN1, ATP1A2, ATXN3L, BAG3, BMP5, BPIFA1, BPIFB4, BRINP3, C1QTNF9, C1QTNF9B,
C3orf80, C4BPA, C7, CACNA1G, CAPN6, CDH19, CFAP157, CGB1, CHIA, CHODL, CHST2, CIMIP1, CKM, CMTM2, CNTN5, COL11A2, COL13A1, COL22A1, COL23A1, COL2A1, COL9A2, COL9A3, COMP, CPAMD8, CRYGD,
CRYM, CTAG1A, CYP26A1, CYP4B1, CYTL1, DAZL, DLX2, DLX3, DLX4, DLX6, DMBT1, DNAH9, DNAJA4, DNAJB1, EDN2, ELN, EMP1, EYA1, F10, FABP7, FAM107A, FAM153A, FAM153B, FAM20C, FAM81B,
FAR2P1, FAT3, FDCSP, FGF14, FGFBP2, FGFR1, FGL1, FMO1, FOLR1, FOSB, FRMD5, FSTL5, GAS2, GCG, GDF10, GPR158, GRIA1, GRIK1, GRP, HAND1, HAPLN1, HMGCLL1, HOATZ, HOXC13, HOXC13-AS,
HOXD13, HSPA1A, HSPA1L, HSPA4L, HSPA6, HSPB3, IBSP, IGF2, IGF2-AS, IGSF9B, INSL5, ITGA10, ITIH6, ITM2A, KCNF1, KCTD13, KERA, KIAA1755, KLHL14, KLHL25, KRT1, KRT17, LGR6, LINC00347, LINC00598,
LINC00612, LINC01109, LOC100286906, LOC100507387, LOC101060157, LOC390705, LOC650226, LRP4, LRRC17, LTK, LY6K, M1AP, MAB21L1, MAGEC2, MAL, MATN1, MATN2, MEG3, MEOX1, MIA, MIR9-2HG, MKRN3, MKX, MLIP, MMP13,
MMP7, MMS22L, MYL10, MYOC, NGFR, NKX2-1, NMRAL2P, NPW, NR0B1, NR1D1, OTUB1, OTX2, PAGE5, PCAT7, PCDH20, PDE6A, PEG3, PER1, PGC, PIGR, PKD1L1-AS1, PLA2G10, PLAG1, PLCD4, PLCE1-AS2,
PLEKHS1, PLK5, PLP1, PMP2, PNMT, POTED, POTEE, POTEG, POTEM, PPP1R1B, PROK2, PROM1, PROSER2-AS1, PRPH, PRR15L, PRR16, PTH2R, PTN, RBM46, RNF128, ROPN1, ROPN1B, RYR3, S100B, SCGB1A1,
SCGB3A1, SCN7A, SEMA3E, SFTA2, SFTA3, SFTPA1, SFTPB, SFTPC, SFTPD, SGCA, SIAE, SIM2, SIX3-AS1, SLC14A1, SLC51B, SMIM22, SNORD114-3, SOCS4, SOSTDC1, SOX10, SOX14, SOX2, SOX9-AS1, SPOCD1, SSPOP,
STK32A, STRA6, SULT1C2, SYT6, SYTL5, TAC1, TAFA3, TDRD12, TENM2, TFAP2B, THBS4, TLL2, TMC5, TMEM125, TNMD, TRIM15, TRPM8, TSPAN11, TSPEAR-AS1, TTR, TTTY13, VEGFD, VIT, VWDE, WFDC1,
WFDC11, WIF1, ZC2HC1C, ZCCHC13, ZDHHC14, ZFHX4-AS1, ZMAT4

Gene set: Human Malignant Peripheral Nerve Sheath Tumour 27 years vs 61 years GSE17118 aging:363
Study: GSE17118
